Organism: Homo sapiens
Source: CM4AI KOLF21J CRISPRi Gene Perturbation Atlas, Harmonizome

Up-regulated genes (215):
ABCC11, AKR1C8, ALDH3B1, ALG10B, ANG, APBA3, AQP8, ARHGAP25, ARID3C, ARMCX5-GPRASP2, ARSH, ASB15, ATOH8, ATP6V0D2, B4GALT4, BAHCC1, BANK1, BTBD1, C10orf71, C16orf46, C1orf105, C6orf58, CABS1, CARD9, CCDC87,
CCR3, CD68, CD79A, CFAP141, CFAP157, CFL2, CHRNG, CIMIP2B, CIMIP7, CLEC14A, CLXN, COL20A1, COMMD10, CPB2, CRB1, CTSS, CXCR5, CYP4F12, DDX1, DIO3, DMTN, DNAJB13, DSG1, ECM1, EFEMP1,
EIF2S2, EPCIP, ERAP2, ESX1, EVPLL, EXOSC3, F2, FABP9, FAM216A, FBXL8, FCER2, FIBIN, FIMP1, FLRT3, FUT8, GARIN6, GBX2, GIMAP4, GJA9, GJC2, GMFG, GOLGA8B, GPR149, GPR26, GPR75,
GREP1, GSDMC, GSG1, GTF2H5, HAO2, HAPLN2, HHEX, IFIT1B, IFITM5, IFNE, IMPG2, INHBC, IQCF1, IQCF3, ITGB7, KCNJ2, KCTD7, KHDRBS2, KLF1, KLHL35, KRTAP13-4, LAMB3, LCN9, LMO1, LMX1A,
LOC124903372, LOC128125816, LRRC73, LTF, MAGEB17, MANF, MAP3K13, MCF2L2, MINDY2, MIOX, MRPS7, MUCL3, MYBPHL, MYOZ2, NAPSA, NBPF10, NMD3, NOS1, NOTUM, NR2C2, NUP93, NUTM2D, NWD2, OPRL1, OR11G2,
OR2A25, OR52H1, OR6B1, OSR2, OTOP2, PABPC1L2A, PACC1, PAX8, PCDH8, PCDHGA12, PHOX2A, PIGM, PLGLB1, PLPPR3, PNLIPRP3, PPP1R14D, PPP3CA, PRICKLE4, PRM1, PROB1, PRPH, PRTN3, PTCRA, PTK6, RAD9B,
RAET1E, RIGI, ROBO4, ROS1, RPL34, RPS24, RUNX3, RXFP1, SCRT1, SDHAF4, SDR16C5, SFTPB, SHPRH, SIGLEC5, SLC38A11, SLC38A3, SLC38A5, SLC68A1, SLX4, SMCO1, SORBS2, SORCS2, SOX30, SPDYC, SPMIP10,
SPNS3, SSMEM1, STING1, STX10, STYXL2, TAC3, TARBP2, TAS2R19, TAS2R50, TBC1D26, TBC1D28, TCN2, TELO2, TEX101, TEX53, TMEM191B, TMEM236, TNFSF8, TOMM22, TRAF3IP3, TRAPPC12, TREML1, TSPAN17, TYW3, UBASH3B,
ULBP1, UROC1, VCX3A, VSTM1, WFDC9, WNT2, WNT8B, WT1, XCL1, ZIC4, ZNF687, ZNF846, ZNG1C, ZPBP, ZSCAN16

Silenced gene: ZNF891
